Gene list: CRCGN011_HEPG2_24H:J10
Species: Homo sapiens
Database: Harmonizome dataset Carcinogenome Chemical Perturbation Carcinogenicity Signatures
Description: 2,4,5-trimethylaniline 2.69 um perturbation at 24 h in HEPG2 (Carcinogenome)
Set type: small molecule perturbation
Association: gene-small molecule perturbation associations by differential expression of gene following small molecule perturbation
Measurement: gene expression by L1000 assay

Increased expression (33):
- NUDT9 (nudix hydrolase 9)
- UBQLN2 (ubiquilin 2)
- CIAO3 (cytosolic iron-sulfur assembly component 3)
- MAMLD1 (mastermind like domain containing 1)
- MYLK (myosin light chain kinase)
- RRS1 (regulator of ribosome synthesis 1)
- TREM1 (triggering receptor expressed on myeloid cells 1)
- SHB (SH2 domain containing adaptor protein B)
- ABCC5 (ATP binding cassette subfamily C member 5)
- P4HTM (prolyl 4-hydroxylase, transmembrane)
- NOL3 (nucleolar protein 3)
- ADGRE5 (adhesion G protein-coupled receptor E5)
- JADE2 (jade family PHD finger 2)
- CYP17A1 (cytochrome P450 family 17 subfamily A member 1)
- FSTL3 (follistatin like 3)
- SSBP2 (single stranded DNA binding protein 2)
- UBE2L6 (ubiquitin conjugating enzyme E2 L6)
- TEX10 (testis expressed 10)
- NTAQ1 (N-terminal glutamine amidase 1)
- GPER1 (G protein-coupled estrogen receptor 1)
- CCDC85B (coiled-coil domain containing 85B)
- DENND10 (DENN domain containing 10)
- COQ8A (coenzyme Q8A)
- DFFA (DNA fragmentation factor subunit alpha)
- APP (amyloid beta precursor protein)
- TBC1D9B (TBC1 domain family member 9B)
- UIMC1 (ubiquitin interaction motif containing 1)
- MPO (myeloperoxidase)
- BCL9 (BCL9 transcription coactivator)
- TRPM6 (transient receptor potential cation channel subfamily M member 6)
- FCN3 (ficolin 3)
- SCRN1 (secernin 1)
- ACBD3 (acyl-CoA binding domain containing 3)

Decreased expression (46):
CDC20, FABP5, C2CD5, FASTKD5, SLC7A5, CNDP2, HMG20B, LDHD, DNM1L, MAP7, TLCD3A, PPP2R3C, GNAS, MAPK13, PSMB8, CTNND1, IFRD2, GDF15, ZMIZ1, LSM5, SLC25A13, GUF1, HLA-DMA, RAD51C, DHRS7,
HEATR1, CMAS, MEOX2, CXCL14, GRWD1, SPAG4, SERPINF1, ADAMTS3, ST8SIA1, ETNK1, SESN1, STK25, BTG2, PALS2, RCAN3, CH25H, ABCB8, CACNB2, ABCA5, GOLGA8N, PLEKHA5
